Organism: Homo sapiens
Source: Harmonizome dataset CMAP Signatures of Differentially Expressed Genes for Small Molecules
Set type: small molecule perturbation
Association: gene-small molecule associations by differential expression of gene following small molecule perturbation
Measurement: gene expression by microarray

Increased expression (99):
DOCK4, NR4A3, FKBP9, PPP2R5C, PTGS2, SAT1, ANXA2, NCOA3, ANXA2P2, RASAL1, SMAD3, HLA-E, TIMP1, NR4A2, RAB31, GNG11, IL1B, TREM1, RAB11FIP1, RNASE6, RBM47, JUN, GPR183, RAPGEF2, CHN2,
QPCT, NINJ1, IDS, IL1RN, FTH1, RGS1, CD86, RECQL4, ANXA1, CDKN1A, ATP2A3, IL24, CYP27A1, TNFRSF21, SDC2, SAG, PNOC, SPTAN1, CLDN6, GAB2, IER3, FTH1P5, IL10RA, PDE4B, RIN3,
FCGR2C, SLC23A2, NDRG2, GSK3A, FCMR, CD55, ABCA1, GAS7, USF2, THBS1, SIGLEC7, NCF2, OTULINL, OLR1, LPP, NIPAL2, ARHGAP33, ACVRL1, RGS13, PLOD2, ENTPD1, PTPRE, TMEM158, TPST1, SMOX,
NOP16, PHLDA1, NT5E, PPP1R16B, KYNU, FAM111A, CTSB, ARRB2, FAM13A, BTG1, CCL20, ARG1, ID2, PLSCR1, ADM, SLC2A3, AXL, SLC2A5, EIF2AK2, SGK1, CD38, RGS16, GPC1, HDAC5

Decreased expression (100):
- ATIC (5-aminoimidazole-4-carboxamide ribonucleotide formyltransferase/IMP cyclohydrolase)
- NAT10 (N-acetyltransferase 10)
- REXO2 (RNA exonuclease 2)
- ORC3 (origin recognition complex subunit 3)
- EIF2B3 (eukaryotic translation initiation factor 2B subunit gamma)
- ZBTB24 (zinc finger and BTB domain containing 24)
- ASB13 (ankyrin repeat and SOCS box containing 13)
- NVL (nuclear VCP like)
- TWNK (twinkle mtDNA helicase)
- ALG3 (ALG3 alpha-1,3- mannosyltransferase)
- LAMP5 (lysosome associated membrane protein 5)
- MRTO4 (MRT4 homolog, ribosome maturation factor)
- FARSA (phenylalanyl-tRNA synthetase subunit alpha)
- GTPBP6 (GTP binding protein 6)
- NDUFAF4 (NADH:ubiquinone oxidoreductase complex assembly factor 4)
- KCNN2 (potassium calcium-activated channel subfamily N member 2)
- PHLDA2 (pleckstrin homology like domain family A member 2)
- LAS1L (LAS1 like ribosome biogenesis factor)
- MATK (megakaryocyte-associated tyrosine kinase)
- ITGAL (integrin subunit alpha L)
- ENOPH1 (enolase-phosphatase 1)
- FAM222B (family with sequence similarity 222 member B)
- EBNA1BP2 (EBNA1 binding protein 2)
- PSAT1 (phosphoserine aminotransferase 1)
- PUS7 (pseudouridine synthase 7)
- SLC5A6 (solute carrier family 5 member 6)
- SUCLA2 (succinate-CoA ligase ADP-forming subunit beta)
- ENDOG (endonuclease G)
- AATF (apoptosis antagonizing transcription factor)
- RAB1B (RAB1B, member RAS oncogene family)
- ABT1 (activator of basal transcription 1)
- NARS2 (asparaginyl-tRNA synthetase 2, mitochondrial)
- CHAC1 (ChaC glutathione specific gamma-glutamylcyclotransferase 1)
- TTC27 (tetratricopeptide repeat domain 27)
- SLC39A4 (solute carrier family 39 member 4)
- PRMT1 (protein arginine methyltransferase 1)
- HSPH1 (heat shock protein family H (Hsp110) member 1)
- FAR2 (fatty acyl-CoA reductase 2)
- COA7 (cytochrome c oxidase assembly factor 7)
- TIMM13 (translocase of inner mitochondrial membrane 13)
- WDR3 (WD repeat domain 3)
- UTP20 (UTP20 small subunit processome component)
- PHGDH (phosphoglycerate dehydrogenase)
- ACADM (acyl-CoA dehydrogenase medium chain)
- PSTPIP2 (proline-serine-threonine phosphatase interacting protein 2)
- SLC39A14 (solute carrier family 39 member 14)
- RRP1 (ribosomal RNA processing 1)
- DDX10 (DEAD-box helicase 10)
- MMACHC (metabolism of cobalamin associated C)
- HDAC9 (histone deacetylase 9)
- WDR18 (WD repeat domain 18)
- COQ8A (coenzyme Q8A)
- MRPS34 (mitochondrial ribosomal protein S34)
- TSLIG3A (tRNA splicing ligase complex subunit 3A)
- FLT3 (fms related receptor tyrosine kinase 3)
- NUDT1 (nudix hydrolase 1)
- RBM28 (RNA binding motif protein 28)
- PUM3 (pumilio RNA binding family member 3)
- GTF3C4 (general transcription factor IIIC subunit 4)
- RRS1 (regulator of ribosome synthesis 1)
- ZPR1 (ZPR1 zinc finger)
- P2RY2 (purinergic receptor P2Y2)
- ISOC2 (isochorismatase domain containing 2)
- POLR3K (RNA polymerase III subunit K)
- RPIA (ribose 5-phosphate isomerase A)
- HIRA (histone cell cycle regulator)
- AHSA1 (activator of HSP90 ATPase activity 1)
- FXN (frataxin)
- GUSBP3 (GUSB pseudogene 3)
- PFAS (phosphoribosylformylglycinamidine synthase)
- RUVBL1 (RuvB like AAA ATPase 1)
- LGR4 (leucine rich repeat containing G protein-coupled receptor 4)
- PRTN3 (proteinase 3)
- GPD1L (glycerol-3-phosphate dehydrogenase 1 like)
- URB2 (URB2 ribosome biogenesis homolog)
- PFDN2 (prefoldin subunit 2)
- NME1 (NME/NM23 nucleoside diphosphate kinase 1)
- SEH1L (SEH1 like nucleoporin)
- CHST12 (carbohydrate sulfotransferase 12)
- CAD (carbamoyl-phosphate synthetase 2, aspartate transcarbamylase, and dihydroorotase)
- ENTREP3 (endosomal transmembrane epsin interactor 3)
- NOC3L (NOC3 like DNA replication regulator)
- CBR1 (carbonyl reductase 1)
- SLC19A2 (solute carrier family 19 member 2)
- FABP5 (fatty acid binding protein 5)
- EIF4EBP1 (eukaryotic translation initiation factor 4E binding protein 1)
- NIP7 (nucleolar pre-rRNA processing protein NIP7)
- KAT2A (lysine acetyltransferase 2A)
- STIP1 (stress induced phosphoprotein 1)
- MYC (MYC proto-oncogene, bHLH transcription factor)
- FKBP4 (FKBP prolyl isomerase 4)
- SNX17 (sorting nexin 17)
- POLR1G (RNA polymerase I subunit G)
- PCYT2 (phosphate cytidylyltransferase 2, ethanolamine)
- ERMP1 (endoplasmic reticulum metallopeptidase 1)
- AGPAT5 (1-acylglycerol-3-phosphate O-acyltransferase 5)
- CDK4 (cyclin dependent kinase 4)
- RLIG1 (RNA 5'-phosphate and 3'-OH ligase 1)
- DDX21 (DExD-box helicase 21)
- RABEPK (Rab9 effector protein with kelch motifs)

Set: clonidine-1555
